# Mbnl1 Mis-Processing Thymus Blood GSE138691 1

Organism: Mus musculus
Source: Enrichr library RNAseq Automatic GEO Signatures Mouse
Set type: genes differentially expressed between conditions of a GEO RNA-seq study

Up-regulated or higher (250):
Acap3, Slc40a1, Qtrt1, Mvd, Bzw2, Ctc1, Or2v1, Gng7, Rasa2, Cnnm1, Sox21, Taf7, S100a8, Vrk1, Ngp, Iqgap2, Etv5, Rgcc, Tmem35a, Acbd7, RP24-560O24.2, Zmiz1, Ap2m1-ps, Mvb12b, Mlh1,
RP23-74O12.6, Tsr2, Tcf12, Tenm1, Pcbp3, Phlda1, Erdr1x, Lztfl1, Spmip7, Rcbtb2, Chil3, Kdm1b, Kif5c, Chaf1b, Lsm4, Gm16184, Jpt2, Gm525, Sema4g, Rbm3, Wscd1, Dpf3, Smarcd1, Igsf23, Tlnrd1,
Dnmt3b, 4930507D05Rik, S100a9, Zdhhc24, Hemgn, Elp1, Dpm1, Tnfrsf8, Trem3, Dclre1b, Ptpn6, Gm5855, Cyp51, Fjx1, Slc6a13, Prtg, Rpl31-ps10, Znhit3, Ptprn, Exoc1, Pitpnm2, Mapk8ip1, Camp, Wdr46, Agtpbp1,
Ms4a3, Prkcz, Lsm14b, Pus10, Ltk, Snx31, Rab11fip4, Gm16439, Cnot10, Podnl1, Actr6, Tmem256, Tfrc, Rundc3a, Greb1, Uchl3, Sack1d, Fdft1, Syt13, Gzma, Lbh, Cela1, Ccar2, Pvr, Zfp580,
Hirip3, Dynlt1f, Gpr65, Myh10, Camk1g, Ldlr, Cyb5a, Snapc4, Or12j5, Rps3a1, Gm15428, Cacng4, Ephx4, Btf3l4, Xlr4c, Abcb9, Fpr2, Galk2, Rbm34, Gm12922, Mmp8, Clcn1, S1pr2, Fam169a, Ikzf3,
Gnl2, Aif1l, Smad3, Pag1, Ndufv3, Mtfr1, Heg1, Cox10, Sqle, Cenpu, Rps6ka2, Idi1, Trp53bp1, Cdr2l, Tyms, Gm28437, Ripk3, Dclk2, Dnaaf1, Scn5a, Trib2, Nasp, GM43337, Gm5124, Meis3,
Nsmce2, Mcrip2, Myh7b, Cmah, RP23-220F20.2, St8sia1, Gm14411, Capn12, Slfn4, Cdk5r1, Galk1, Itpka, Guf1, Alg13, Ptpn14, Ppm1e, Idh2, Emx2, Prdx2, Gm12751, Gfra1, Gpat3, Galnt10, Pxylp1, Ddn,
Ubxn10, Tuba4a, Cdyl2, Klra5, Plekhg5, Gng5, Nr1d1, Ankrd53, H1f1, Yeats4, Gria2, Stmn1, Hmgcs1, Cdca7, HIST1H2AP, Ca11, Galns, Gm37164, Gpr45, Slc15a1, Dhcr24, Cimap1b, Uqcc3, Ctsg, Snrpe,
Tmem131l, Ascc2, Ube3d, Gmps, Slc25a13, Il12rb1, H2bc27, Lef1, Arap3, Rpsa-ps5, Pfkp, Wdr43, Pnck, Bmp7, Vwce, Fam222a, Hells, Thg1l, Rhbdd2, Bend5, Mical2, Spats2, Ttll11, Rpl5, Pde3b,
Rars2, Itgb2l, Fxyd6, Morc2a, Ak6, Gas2, Lipg, Adpgk, 6330549D23Rik, RP23-429G12.1, Nipsnap1, Hdgfl3, Fdps, Pafah1b3, Srp54a, Evl, Pfdn1, Scart2, Adgrg3, Acat2, Fam177a, Rps27a-ps3, Snai3, Aldh7a1, Rrp1

Down-regulated or lower (250):
5031439G07Rik, Acp5, Acp6, Adgrg6, Ahnak, Alms1-ps1, Anpep, Anxa5, Anxa6, Arl10, Ascl1, Atl3, Atxn1, Bhlhe40, Bmp10, Btg2, C6, Calcrl, Ccdc188, Ccl19-ps4, Ccl21a, CCL21C, Ccn2, Ccr6, Cd163,
Cd19, Cd300c, Cd300ld3, Cd79a, Cd79b, Cd8b1, Cdhr1, Chd9, Chst3, Cldn9, Clec10a, Clec9a, Cnbd2, Col12a1, Col20a1, Cped1, Cpne1, Csf1r, Csmd1, Csrp1, Scp2, Cxcl16, Cxcr5, Cyb561a3, Cyp2g1,
D930048N14Rik, Dennd4c, Crp, Dmc1, Dnah8, Dnase1l3, Dsg2, Dyrk4, Eif4e3, Entpd3, F2rl1, Fcrl5, Fcrla, Fgf8, Flt3, Flt3l, Fmod, Foxj2, Foxp3, Galnt17, Ganc, Gbp5, Gbp7, Gcsam, Gfra2,
GM15440, Gm2237, Gm3194, Gpm6b, Gpr35, Gpsm1, Gucy1b2, Gvin1, Gvin4, Gvin5, H2-Ob, H2-Q5, H2-Q6, H2-Q7, Hal, Havcr1, Hhip, Hmgcs2, Hoxa4, Hoxa5, Hoxa6, Hoxa7, Ifi209, Ifi213, Ifi30,
Ifi44, Ighm, Ighv1-7, Ighv1-80, Ighv10-1, Ighv4-1, Ighv9-3, Ighv9-4, Igkj5, Igkv1-122, Igkv1-135, Igkv12-41, Igkv12-46, Igkv14-126, Igkv2-109, Iglc2, Iglv3, Igtp, Il11ra3, Il3ra, Invs, Irak4, Irf5, Irf8, Isoc2b,
Itga3, Kcna2, Kcnj16, Kcnma1, Kcnq3, Khnyn, Klf10, Kndc1, Krt14, Krt17, Krt7, Laptm5, Lgals1, Lims1, Lman2l, Lrrc73, Lyve1, Map1a, Map3k15, Mbd2, Mdfic, Mecom, Mgp, Mndal, Mpeg1,
Ms4a1, Msln, Muc1, Mybpc1, Myo1c, N4bp3, Naaa, Nacc2, Napsa, Neurl1b, Npas1, Nxpe1-ps, Obscn, Parp4, Pax5, Pcnx2, Pde6b, Pdlim3, Peak1, Phf1, Pigv, Plagl1, Plch2, Plin2, Pou6f1,
Ppfia3, Ppic, Prelp, Prex1, Pkd1, Proz, Psca, Ptprq, Ptpru, Qprt, Rab43, Rab7b, Rasgrp2, Reep5, Rel, Rhbdd1, Rln3, Rnase6, Robo2, Rptn, Samd9l, Saraf, Sec31b, Septin3, Serpina3n,
Serpina7, Sfn, Sh3rf2, Sh3tc2, Siglecg, Siglech, Skint10, Skint7, Slc25a12, Slc25a35, Slc2a4, Slc41a2, Slc4a11, Sspo, Stom, Stx2, Sult1a1, Sun2, Syne3, Syngr2, Sypl1, Tamalin, Tceanc2, Tcstv6a, Tdrkh,
Tekt5, Tigit, Tln1, Tlr11, Tlr3, Tlr9, Tmem64, Tmem81, Tnfrsf9, Tnfsf13, Trappc2, Trav12-2, Trim14, Ttc39b, Ube2j1, Unc93b1, Vdr, Wdtc1, Wfikkn2, Wrn, Xcr1, Zbtb32, Zbtb46, Zc3h12d, Zdhhc18

Study: GSE138691
